Organism: Homo sapiens
Source: Enrichr library LINCS L1000 Chem Pert
Set type: genes differentially expressed after treatment with a drug or compound
Resource: https://clue.io/

Up-regulated or higher (136):
- AKR1A1 (aldo-keto reductase family 1 member A1)
- ALCAM (activated leukocyte cell adhesion molecule)
- ANO10 (anoctamin 10)
- ANXA4 (annexin A4)
- ARMCX1 (armadillo repeat containing X-linked 1)
- ATP6AP1 (ATPase H+ transporting accessory protein 1)
- ATP9A (ATPase phospholipid transporting 9A)
- C1RL (complement C1r subcomponent like)
- CAMLG (calcium modulating ligand)
- CCDC28A (coiled-coil domain containing 28A)
- CCL18 (C-C motif chemokine ligand 18)
- CCNG2 (cyclin G2)
- CD55 (CD55 molecule (Cromer blood group))
- CDC16 (cell division cycle 16)
- CDIPT (CDP-diacylglycerol--inositol 3-phosphatidyltransferase)
- CDKN1C (cyclin dependent kinase inhibitor 1C)
- CFB (complement factor B)
- CFD (complement factor D)
- CHI3L1 (chitinase 3 like 1)
- CLDN10 (claudin 10)
- CLU (clusterin)
- CREBL2 (cAMP responsive element binding protein like 2)
- CTSA (cathepsin A)
- CUTA (cutA divalent cation tolerance homolog)
- CYP4B1 (cytochrome P450 family 4 subfamily B member 1)
- CYP51A1 (cytochrome P450 family 51 subfamily A member 1)
- DAB2 (DAB adaptor protein 2)
- DEFB1 (defensin beta 1)
- DHCR24 (24-dehydrocholesterol reductase)
- DHCR7 (7-dehydrocholesterol reductase)
- DNAJC12 (DnaJ heat shock protein family (Hsp40) member C12)
- EIF4B (eukaryotic translation initiation factor 4B)
- EPHX1 (epoxide hydrolase 1)
- ERG28 (ergosterol biosynthesis 28 homolog)
- FABP3 (fatty acid binding protein 3)
- FDFT1 (farnesyl-diphosphate farnesyltransferase 1)
- FDPS (farnesyl diphosphate synthase)
- FGG (fibrinogen gamma chain)
- FOXO4 (forkhead box O4)
- FTH1 (ferritin heavy chain 1)
- FXYD2 (FXYD domain containing ion transport regulator 2)
- GAA (alpha glucosidase)
- GABARAPL1 (GABA type A receptor associated protein like 1)
- GALNT6 (polypeptide N-acetylgalactosaminyltransferase 6)
- GPNMB (glycoprotein nmb)
- GPX3 (glutathione peroxidase 3)
- GPX4 (glutathione peroxidase 4)
- GRN (granulin precursor)
- GSN (gelsolin)
- GSTA1 (glutathione S-transferase alpha 1)
- H2AC6 (H2A clustered histone 6)
- H2BC21 (H2B clustered histone 21)
- H2BC5 (H2B clustered histone 5)
- HBP1 (HMG-box transcription factor 1)
- HEXA (hexosaminidase subunit alpha)
- HMGCR (3-hydroxy-3-methylglutaryl-CoA reductase)
- HMGCS1 (3-hydroxy-3-methylglutaryl-CoA synthase 1)
- HMOX1 (heme oxygenase 1)
- HSD17B7 (hydroxysteroid 17-beta dehydrogenase 7)
- IDI1 (isopentenyl-diphosphate delta isomerase 1)
- IFI6 (interferon alpha inducible protein 6)
- IFITM1 (interferon induced transmembrane protein 1)
- IGBP1 (immunoglobulin binding protein 1)
- INSIG1 (insulin induced gene 1)
- IRS2 (insulin receptor substrate 2)
- ITM2B (integral membrane protein 2B)
- JUP (junction plakoglobin)
- KCNJ15 (potassium inwardly rectifying channel subfamily J member 15)
- KLHL24 (kelch like family member 24)
- LAMB2 (laminin subunit beta 2)
- LAMP2 (lysosome associated membrane protein 2)
- LCN2 (lipocalin 2)
- LDLR (low density lipoprotein receptor)
- LSS (lanosterol synthase)
- MAF (MAF bZIP transcription factor)
- MAP1LC3B (microtubule associated protein 1 light chain 3 beta)
- MMP7 (matrix metallopeptidase 7)
- MSMO1 (methylsterol monooxygenase 1)
- MUC1 (mucin 1, cell surface associated)
- NEBL (nebulette)
- NEU1 (neuraminidase 1)
- NFE2L1 (NFE2 like bZIP transcription factor 1)
- NPC1 (NPC intracellular cholesterol transporter 1)
- NSDHL (NAD(P) dependent 3-beta-hydroxysteroid dehydrogenase NSDHL)
- NUPR1 (nuclear protein 1, transcriptional regulator)
- ORAI3 (ORAI calcium release-activated calcium modulator 3)
- OSBPL1A (oxysterol binding protein like 1A)
- PAPSS2 (3'-phosphoadenosine 5'-phosphosulfate synthase 2)
- PCBP2 (poly(rC) binding protein 2)
- PDZK1IP1 (PDZK1 interacting protein 1)
- PIK3IP1 (phosphoinositide-3-kinase interacting protein 1)
- PLD3 (phospholipase D family member 3)
- PLIN2 (perilipin 2)
- PRG2 (proteoglycan 2, pro eosinophil major basic protein)
- PROS1 (protein S)
- PRUNE2 (prune homolog 2 with BCH domain)
- PSAP (prosaposin)
- QPCT (glutaminyl-peptide cyclotransferase)
- QPRT (quinolinate phosphoribosyltransferase)
- RAB31 (RAB31, member RAS oncogene family)
- RPL36 (ribosomal protein L36)
- RPS4Y1 (ribosomal protein S4 Y-linked 1)
- RRAGC (Ras related GTP binding C)
- SAT1 (spermidine/spermine N1-acetyltransferase 1)
- SC5D (sterol-C5-desaturase)
- SCD (stearoyl-CoA desaturase)
- SCGB2A2 (secretoglobin family 2A member 2)
- SCNN1A (sodium channel epithelial 1 subunit alpha)
- SDCBP (syndecan binding protein)
- SELENOP (selenoprotein P)
- SERPINA1 (serpin family A member 1)
- SERPINF1 (serpin family F member 1)
- SGK1 (serum/glucocorticoid regulated kinase 1)
- SLC12A2 (solute carrier family 12 member 2)
- SLC35E2B (solute carrier family 35 member E2B)
- SLC7A11 (solute carrier family 7 member 11)
- SLCO4C1 (solute carrier organic anion transporter family member 4C1)
- SNHG32 (small nucleolar RNA host gene 32)
- SPP1 (secreted phosphoprotein 1)
- SPSB3 (splA/ryanodine receptor domain and SOCS box containing 3)
- SQLE (squalene epoxidase)
- TACSTD2 (tumor associated calcium signal transducer 2)
- TFAP2B (transcription factor AP-2 beta)
- TFPI (tissue factor pathway inhibitor)
- TKT (transketolase)
- TM7SF2 (transmembrane 7 superfamily member 2)
- TPP1 (tripeptidyl peptidase 1)
- TSC22D3 (TSC22 domain family member 3)
- TSPAN4 (tetraspanin 4)
- TUBA1A (tubulin alpha 1a)
- VAT1 (vesicle amine transport 1)
- WDTC1 (WD and tetratricopeptide repeats 1)
- WIPI1 (WD repeat domain, phosphoinositide interacting 1)
- YBX3 (Y-box binding protein 3)
- YPEL5 (yippee like 5)
- ZNF91 (zinc finger protein 91)

Down-regulated or lower (112):
CDK1, TIPIN, FANCI, BIRC5, SLC16A1, POLA2, ASF1B, DLGAP5, NEK2, GINS2, DTL, HDDC2, GALNT3, LEF1, EXO1, MYBL2, CENPU, TCL1A, TAGLN, FGFR3, VRK1, ZWINT, CTSZ, MYBL1, ATAD2,
STRA13, IGFBP3, MRPL42, TUBB6, HJURP, PFKFB3, SFRP1, TMPO, RFC5, TIAM1, WDR43, TIMELESS, PAICS, TYMS, SERPINE2, HNRNPAB, PDSS1, HMGCS2, TFRC, MCM10, POLE2, KIF18B, AURKA, BMP2, EIF4E,
BUB1, CDC7, FABP5, EZH2, LIF, CDCA4, EREG, ITM2A, SUV39H1, CDC20, GBP1, CCNE2, GINS1, RAD51, CCL2, MCM5, F3, CPOX, NOLC1, HBEGF, LMNB1, AK1, APOBEC3B, RFC4, DHFR,
UCHL5, BOP1, MAD2L1, MCM4, EED, MCM3, CDC6, BRCA1, LIG1, PCNA, MCM2, PSPH, CCND2, RANBP1, FOSL1, HELLS, PLOD2, CDC25A, SMC2, RRM2, PBK, TK1, GLIPR1, MCM6, TUBG1,
CEP55, MALL, LUM, TRIP13, CD44, CKS1B, ANP32E, RFC3, ARL4C, FEN1, CCNA2, GPRC5A

Set: LJP006 HCC515 24H-GDC-0941-10
